Organism: Homo sapiens
Source: Harmonizome dataset CMAP Signatures of Differentially Expressed Genes for Small Molecules
Set type: small molecule perturbation
Association: gene-small molecule associations by differential expression of gene following small molecule perturbation
Measurement: gene expression by microarray

Increased expression (100):
ACBD4, ADAP2, ADRA1B, AGFG2, AKR1B1, ARID4B, ASIC1, BAAT, C19orf73, CAPN10, CCDC71, CCL21, CD58, CDK18, CDK5RAP2, CEP164, CHST4, CHST5, CYP2C9, CYP4F11, DIO2, DLX2, DMWD, DNAJB12, DNAJC4,
DOCK5, DYRK3, ENTPD4, EPS8L1, ERN1, FPR1, GFER, GIT2, GPM6B, H3C2, HIVEP3, HOMER3, HOXC5, IFIT5, IL20RA, IL6ST, IRS4, KIAA0319L, LARP7, LPXN, LRRFIP1, MADCAM1, MARK4, MCF2L, MED25,
MOBP, MTA1, MYB, NFATC3, NFKBIL1, NUDT18, OPCML, OVOL1, PATJ, PAX9, PBX2, PCSK6, PODNL1, RAB36, RAD52, RANBP3, RAP2B, RASIP1, RBFOX1, RERE, RIMS3, RIPOR2, RNF126P1, RPL23AP32, SATB2,
SEMA3F, SHFL, SIGLEC15, SLC16A3, SLC24A1, SLC30A5, SLC66A1, SLC67A1-AS, SLC7A9, SLCO3A1, SOCS6, SPON2, SPTB, SPTBN1, STOM, TBC1D22A, TRIM21, TUBA3C, TXNL4A, URB1, VCAN, VIPR1, ZBTB17, ZNF444, ZNF639

Decreased expression (96):
A4GALT, ABCA11P, ABHD17B, ALKBH4, ANXA2P3, ARFGAP3, BBS7, CA11, CAMK1, CD82, CDC42EP1, CEP131, CIC, CLCN6, CUL9, DDIT3, DENND4A, DHDDS, DNAJA4, DNAJC3, DNAL4, DNMT3A, EGFL7, F2R, FER,
FGD1, FLRT3, GBP2, GMPR, GPATCH3, GRPR, GRTP1, GTF3C5, HLA-J, HMOX1, HOXC10, INF2, ITGA2, KLHL25, KLHL26, LIN7A, LNPEP, LRCH1, LRP2, MAGI1, MATK, MBTD1, MEFV, METTL25B, MINPP1,
MYO1E, NFKBIE, NKX3-2, OR7E156P, PADI2, PARP16, PIGH, PIGZ, PITPNM1, PLA2G15, PLCXD1, PLEKHB1, POM121, PSME3IP1, PTDSS2, PTPRE, RAB11FIP5, RAB30, RAB33B, RAMP1, RHBDD3, RP2, SCD5, SIX1, SMG1,
SP1, SPINK5, STBD1, STRA6, SULT4A1, TAGLN, TCTA, TESC, TFF2, THNSL1, TMC5, TRAF2, TRAIP, TRAPPC14, TWSG1, WDR25, ZCWPW1, ZNF394, ZNF747, ZNF76, ZNF816

Gene list: oleandomycin-1518
